Organism: Homo sapiens
Source: Harmonizome dataset CMAP Signatures of Differentially Expressed Genes for Small Molecules
Set type: small molecule perturbation
Association: gene-small molecule associations by differential expression of gene following small molecule perturbation
Measurement: gene expression by microarray

Increased expression (100):
GP6, FAM30A, ARSD, BTF3P11, CEP135, NYX, NIPSNAP3B, LINC00472, SDHB, SYBU, FAIM2, CASP10, TLE2, CELP, EDEM3, TRIM49, TRAK1, MOBP, CD4, NOVA2, IFNA16, ACHE, HNF1B, S100A9, IRF2BP1,
IRAG2, ST6GAL1, GSPT1, CEP164, SIGLEC6, KRT75, MID1, H3C7, NFATC1, HNRNPH1, TSC22D2, IGHA1, CACNB1, CEACAM5, STOM, FRMD1, CPNE7, GPATCH4, VAV2, BEGAIN, NEURL1, ESR1, CFAP69, INE1, PCDHGA9,
CCRL2, RAB3A, YY2, AIRE, AAMDC, DCLK2, TNFRSF25, CYP4F12, RIN3, EDDM3A, B3GNT3, DOK4, DLX4, GPR35, SYNC, SLC6A16, APOM, PCSK6, TGFA, TPMT, LTBP4, MRPS18C, NCR2, RNF122, TAOK1,
LZTS3, DNAI4, NR2E3, MAP3K1, FHL1, TBC1D8, POM121L2, EIF2S2, UBE3A, GAS2L1, IL1R2, GPR137, CYLD, ALDH1L1, LILRA1, KCNS1, CELA3A, SPI1, THSD4, BIRC7, UNC5B, FGF4, ST8SIA3, COQ7, NPTX2

Decreased expression (100):
- FRK (fyn related Src family tyrosine kinase)
- ELSPBP1 (epididymal sperm binding protein 1)
- CHKB (choline kinase beta)
- RAPGEFL1 (Rap guanine nucleotide exchange factor like 1)
- TRMT9B (tRNA methyltransferase 9B (putative))
- CHRM3 (cholinergic receptor muscarinic 3)
- DYRK3 (dual specificity tyrosine phosphorylation regulated kinase 3)
- TIMM50 (translocase of inner mitochondrial membrane 50)
- ADGRE5 (adhesion G protein-coupled receptor E5)
- KIAA0319L (KIAA0319 like)
- IFI6 (interferon alpha inducible protein 6)
- IRF9 (interferon regulatory factor 9)
- THBS3 (thrombospondin 3)
- MCC (MCC regulator of Wnt signaling pathway)
- SPRY2 (sprouty RTK signaling antagonist 2)
- SH2D4A (SH2 domain containing 4A)
- ARC (activity regulated cytoskeleton associated protein)
- VAV1 (vav guanine nucleotide exchange factor 1)
- MBNL3 (muscleblind like splicing regulator 3)
- RTL10 (retrotransposon Gag like 10)
- TENT5C (terminal nucleotidyltransferase 5C)
- PLCXD1 (phosphatidylinositol specific phospholipase C X domain containing 1)
- DRD1 (dopamine receptor D1)
- JHY (junctional cadherin complex regulator)
- CCP110 (centriolar coiled-coil protein 110)
- SSBP3 (single stranded DNA binding protein 3)
- TRABD (TraB domain containing)
- LRCH3 (leucine rich repeats and calponin homology domain containing 3)
- IFIT1 (interferon induced protein with tetratricopeptide repeats 1)
- ITPKB (inositol-trisphosphate 3-kinase B)
- ATAD5 (ATPase family AAA domain containing 5)
- IFITM1 (interferon induced transmembrane protein 1)
- ASAP1-IT1 (ASAP1 intronic transcript 1)
- PCDHGB5 (protocadherin gamma subfamily B, 5)
- RPAP1 (RNA polymerase II associated protein 1)
- PTPRE (protein tyrosine phosphatase receptor type E)
- SLC2A11 (solute carrier family 2 member 11)
- CILK1 (ciliogenesis associated kinase 1)
- SIK1 (salt inducible kinase 1)
- ATG16L1 (autophagy related 16 like 1)
- EFNA3 (ephrin A3)
- ZNF136 (zinc finger protein 136)
- INO80D (INO80 complex subunit D)
- OAS3 (2'-5'-oligoadenylate synthetase 3)
- CDADC1 (cytidine and dCMP deaminase domain containing 1)
- PRRG4 (proline rich and Gla domain 4)
- GSTA4 (glutathione S-transferase alpha 4)
- PITPNM1 (phosphatidylinositol transfer protein membrane associated 1)
- FAM120C (family with sequence similarity 120 member C)
- SND1-IT1 (SND1 intronic transcript 1)
- RIGI (RNA sensor RIG-I)
- KDM7A (lysine demethylase 7A)
- CRIP1 (cysteine rich protein 1)
- DACH1 (dachshund family transcription factor 1)
- CNGB3 (cyclic nucleotide gated channel subunit beta 3)
- ST3GAL1 (ST3 beta-galactoside alpha-2,3-sialyltransferase 1)
- TAGLN3 (transgelin 3)
- ZNF668 (zinc finger protein 668)
- TTBK2 (tau tubulin kinase 2)
- XK (X-linked Kx blood group antigen, Kell and VPS13A binding protein)
- TFAP4 (transcription factor AP-4)
- BAHCC1 (BAH domain and coiled-coil containing 1)
- ZNF606 (zinc finger protein 606)
- AP4M1 (adaptor related protein complex 4 subunit mu 1)
- CHST8 (carbohydrate sulfotransferase 8)
- NPFFR1 (neuropeptide FF receptor 1)
- NBEAL2 (neurobeachin like 2)
- HOXD11 (homeobox D11)
- BRPF1 (bromodomain and PHD finger containing 1)
- CDON (cell adhesion associated, oncogene regulated)
- LPAR3 (lysophosphatidic acid receptor 3)
- ZNF329 (zinc finger protein 329)
- CARTPT (CART prepropeptide)
- ARHGDIB (Rho GDP dissociation inhibitor beta)
- SKA1 (spindle and kinetochore associated complex subunit 1)
- LTBP2 (latent transforming growth factor beta binding protein 2)
- TMEM209 (transmembrane protein 209)
- IL1RAPL2 (interleukin 1 receptor accessory protein like 2)
- DSPP (dentin sialophosphoprotein)
- TGFBRAP1 (transforming growth factor beta receptor associated protein 1)
- BCORL1 (BCL6 corepressor like 1)
- FAM131A (family with sequence similarity 131 member A)
- UPK2 (uroplakin 2)
- RNASEL (ribonuclease L)
- IL17RA (interleukin 17 receptor A)
- TBX19 (T-box transcription factor 19)
- HDAC11 (histone deacetylase 11)
- NALF2 (NALCN channel auxiliary factor 2)
- HLA-J (major histocompatibility complex, class I, J (pseudogene))
- PELI1 (pellino E3 ubiquitin protein ligase 1)
- SREK1IP1 (SREK1 interacting protein 1)
- ZNF701 (zinc finger protein 701)
- GUSBP3 (GUSB pseudogene 3)
- LY6D (lymphocyte antigen 6 family member D)
- TNFSF9 (TNF superfamily member 9)
- PDE12 (phosphodiesterase 12)
- DGAT1 (diacylglycerol O-acyltransferase 1)
- APLP1 (amyloid beta precursor like protein 1)
- TSPAN5 (tetraspanin 5)
- PILRB (paired immunoglobin like type 2 receptor beta)

Gene list: Prestwick-1103-6019
